# clotrimazole-905

Organism: Homo sapiens
Source: Harmonizome dataset CMAP Signatures of Differentially Expressed Genes for Small Molecules
Set type: small molecule perturbation
Association: gene-small molecule associations by differential expression of gene following small molecule perturbation
Measurement: gene expression by microarray

Increased expression (98):
CHAC1, DNAJB4, OSGIN1, PPP1R15A, LNPEP, SUGP1, COL3A1, KLF4, CNNM1, ZKSCAN5, PMAIP1, GSPT1, VEGFA, DCAF1, SPATA1, NUP62CL, TAF1A, VLDLR, PDE12, SOX9, RPS2, FLOT1, ATP2C2, PLCH1, PPP4R3B,
ROCK2, MITF, ZNF814, CSNK1G1, EGR1, HERPUD1, USP7, DDIT3, FGFR2, SPRED2, LHX6, HFE, ARHGEF7, ZNF589, FNDC3A, PSPH, TES, TBC1D9, INHBE, KLF9, CACYBP, PSEN2, KIAA0513, RRP12, MAP1B,
ANG, SEC24D, CRYBB2P1, TREX1, PDCD2, SLC7A11, SIPA1L1, MBNL2, MAFF, GPR87, OVGP1, LZTFL1, DUSP10, CYP1A1, ITGB5, LRRC40, DDIT4, RNASE4, ESR1, RAB11B, STK11, KAT6B, H4C8, SIK3, PGM3,
RASA2, PLAAT2, DNAH3, ITGA2, NFIL3, KIZ, SRCAP, JUN, DHRS2, ANK3, CSPP1, TAF6L, PDLIM5, ABCA12, KLHL24, ATAT1, AKAP9, PHLDA1, ATF3, RIOK3, SLC1A4, DNAJB9, GLRX

Decreased expression (98):
ABCG1, ACADSB, ACTR8, ADRA2C, AGAP1, ALKBH4, ANKFY1, ASH1L, BMP4, BRINP3, C5AR2, CABYR, CALCOCO1, CCNT1, CEBPA, CIRSR, CRIP1, DDX54, DMTN, DYRK3, ERCC4, FBRS, FBXW12, FLJ22184, FLT4,
FOXRED2, GLTP, GNAZ, GNL3LP1, H2AC17, HAUS6, HOXC8, HSPA2, KAT2A, KCNS3, KDM5C, KLHL26, KLHL27, KRT15, KRT8P12, LRP3, LSM14B, MAP1S, MATN2, MC1R, MFAP2, MIS18BP1, MSL1, NAP1L2, NDE1,
NLRX1, NPY1R, P2RY6, PALM, PALS2, PARD6A, PDE6B, PELI1, PIM2, PLCXD1, PMP22, PODXL2, PPP1R3C, PPP2R3B, PRRG2, RAD54L2, RBL1, RECQL4, RFTN1, RIPK4, RP2, RPS6KA1, RWDD3, SCN1B, SETD1A,
SH2D4A, SLC2A8, SLC9A2, TGFBRAP1, TIMM50, TM7SF3, TMEM183A, TRMT13, TUT1, UBQLN4, UNC119, USB1, VEGFC, VWA1, WDCP, XRCC3, ZDHHC18, ZFP30, ZNF212, ZNF281, ZNF510, ZNF76, ZNF813
